N-Nitrosodiethylamine-1.67 mg/kg in Saline-Rat-Bone marrow-0.25d
Rattus norvegicus, Enrichr library DrugMatrix

Set type: genes differentially expressed in rat or human cells and tissues after a compound
Resource: https://ntp.niehs.nih.gov/drugmatrix/

Up-regulated or higher (304):
Fam117a, Coxfa4l3, Ccna2, Pgam1, Arhgdib, Gsta2, Scn4a, Snrnp27, Pglyrp1, Acaa2, Cdc42, Snrpel1, Myo9b, Hp, Uba2, C1qa, Nptxr, Mier1, Mki67, Ptpn11, Papss1, Cd44, Mmp9, Stard7, Tomm22,
Ybx3, Snrpb, Acd, Tspan3, RGD1561181, Cdc42ep3, Arhgap27, Rnf130, Cda, Cd74, Zfp644, Polr2f, Rnf10, Sub1, Mfn2, Zfand6, Lgals3, Tln1, Maf, Ap1s2, Dnaja2, Ssx2ip, Pip5k1b, Rnasek, Tmed9,
Slc40a1, Secisbp2l, Cggbp1, Katnbl1, Sars1, Atp5f1a, Msrb1, Glul, Nipsnap3a, Tram1, Sh3bgrl3, Actr3b, Zfc3h1, Hprt1, Ptcd3, Dgat2, Ankrd13c, Epha7, Stt3b, Rpl23, Gpnmb, Amfr, Cd63, Incenp, Rps7-ps20,
Tcaf1, C1qb, Ctbp1, Snx3, Vcam1, Ermp1, Usp1, Pon2, Capn7, Plbd1, Gda, Hmga2, Myh9, Tmcc2, Cept1, Clp1, Fth1, Cd37, Nme2, Emb, Prg2, Vdac3, Rab5if, Rps20, Tada1,
Atp6ap2, Tagln2, Anxa1, Memo1, Clk3, Prc1, Tnfsf13, Gpsm3, Mthfd2, Ldha, Ndufb11, Dennd5a, Sec11c, Sec11a, Rps10, Atp6v1a, Asxl1, Calm2, Fam174a, Oas1k, Nomo1, Kmt2c, Srgn, Ceacam1, Snx5,
Clta, Btg2, Ccl6, Rps6, Dpy19l1, Cdca4, Pgk1, Lcn2, Fech, Sertad2, Mxd4, Sypl1, Pabir1, Rad23b, Pacc1, Runx1, C1qbp, Cltc, Ahcy, Churc1, Cdk1, Ghdc, Hmgn1, Sf3b3, Tubb5,
Cdkn2c, Rere, Nedd4l, C1qc, Gins1, Pcbp1, Tceal8, Lyl1, Lypla2, Rnasel, LOC690109, Uhrf2, Ppp1cb, Rrp7a, Ube2b, Hnrnpk, Hrg, Pnp, Rpl10, Bpgm, Ptpa, Rps11, Btf3, Wbp2, Fundc1,
Net1, Esd, Mrfap1, Selenbp1, Inhbe, Tfrc, Bri3, Rps15, Larp4b, Ca2, Ube2j2, Alad, Chst12, Racgap1, Anp32e, Col2a1, Sdcbp, Hspe1, LOC366772, Tacc3, Rps5, Sdf4, Pck2, Vps72, Clns1a,
HIAT1, Nek9, Pan3, Rmnd5a, Popdc2, Exosc5, Gtf2h5, Atp2b1, Immt, Marchf6, Tyrobp, Smox, Ldhal1, Fbxo9, Ifrd2, Hmbs, Zfp36l2, Rpia, Mrpl53, Hspa5, Nkg7, Nfe2, Ccdc28a, Dusp7, Tsc22d4,
Alox15, Tmem14c, Zfhx4, Pecr, Med1, Ctsf, Cxxc5, Ethe1, Mpst, Ssr2, Rab6a, Tacr1, Mrps5, Ifngr1, Selenof, Lsm5, Cox5a, Ranbp9, Lage3, Tubb4b, Cib1, Faap24, Rps8, Ccnt2, Rpsa,
Mdh2, Taldo1, Dnajc9, Ptdss1, Gabarap, Rilpl2, Notch2, Npy, Arf4, Cert1, Ubl3, Psenen, Cdh1, Ncapd2, Hp1bp3, Lrg1, Rhog, Ccz1, Ppp1r9b, Rcor1, Diaph1, Os9, Prr13, Vim, Dhrs11,
Fcna, RGD1564906, Arl8b, Kcna2, Lamp1, Cr1l, Vps51, Ndufb5, Lcp1, Msl1, Txnip, Cs, Crot, Prkar2a, Calm3, Dync1i2, Tcp1, Cebpd, Txn1, Cfl1, Serbp1, Fen1, Smap2, Ucp2, Cux1-ps1,
Cks2, Chmp5, Qki, Dnpep

Down-regulated or lower (296):
Abcb6, Acp5, Acta2, Actl6a, Adam15, Adora1, Adprs, Adra2b, Akap17a, Akap4, Akr1a1, Alas2, Anapc11, Anapc2, Arap1, ARD1, Arf5, Arl4a, Arl5c, Arpc1a, Atg101, Atg16l1, Atp13a1, Atp5mc2, Atp5mc3,
Atp5pb, Atp6v1c1, Bach1, Bap1, Baz1b, Bcas2, Bloc1s2, Bms1, Bzw1, Cabin1, Cavin2, Cc2d1b, Ccng1, Ccnl1, Ccr5, Cd36, Cdc25b, Chd3, Chst10, Clk4, Cndp1, Cnn2, Cnot8, Cnot9, Col10a1,
Col1a1, Col6a3, Col9a2, Cops4, Cops9, Cotl1, Cox17, Cox7a2l, Cox7b, Csrp1, Cyb561a3, Cycs, Dazap1, Ddx1, Deaf1, Dek, Dennd4b, Dhrs1, Dohh, Dus1l, Ebf1, Eef1b2, Eef1g, Eef2, Eif2s1,
Eif4a1, Eif5, Emc6, Erp29, Exoc3l4, Fam111a, Fam120a, Fancd2, Fbxo7, Fcnb, Fermt3, Fip1l1, Flna, Fnbp4, Furin, Gadd45a, Gata1, Ggh, Git2, Gmfg, Gnb1, Gpc1, Gss, Gtpbp2, H1f0,
Habp4, Hal, Hbs1l, Hemgn, Hip1r, Hipk1, Hmgb2, Hmgn3, Hnrnpf, Ibsp, Id3, Il16, Ints13, Isca1, Isca2, Itm2c, Itpa, Kansl2, Kcnn4, Kdelr1, Kel, Khk, Kifc1, Kmt2b, Kmt5c,
Kntc1, Lamtor1, Lamtor4, Lbr, Lgals3bp, Lig1, Lig4, Limd2, LOC100912041, LOC682398, LOC685548, Luc7l2, Lyz2, Mag, Maml3, Map2k5, Map3k12, Mbd3, Med20, Mgat1, Mif, Mkrn1, Mmp14, Mob2, Msl2,
Msl3, Mtarc2, Mxd3, Nap1l4, Naxe, Ncoa3, Ndufa5, Ndufb8, Nedd4, Nedd8, Nlgn2, Nop53, Npm1, Nsa2, Nsun2, Nudt16l1, Nudt21, Numa1, Nup210, Nxt1, Odc1, Orm1, Ostf1, Oxa1l, Pcna,
Pcolce, Pcsk7, Pcyt1a, Phb2, Phospho1, Pik3cd, Pklr, Plac8, Pld2, Pmvk, Pnrc2, Polr2c, Polr2i, Pom121, Ppp1ca, Ppp1cc, Prdx2, Prf1, Prkag1, Prph, Prpsap2, Psma4, Psmb10, Psmb3, Psmb7,
Psmc2, Psmc4, Psmd13, Psmd3, Psmd4, Psme1, Psme4, Ptp4a3, Pts, Puf60, Rab29, Rabl6, Ran, Rasa3, Rfc1, RGD1563521, Rgr, Rhoc, Rnpep, Rpl10a, Rpl12, Rpl21, Rpl32, Rpl39, Rpl6,
Rps3a, S100a4, S100a9, Sae1, Samm50, Sap18, Sdf2l1, Sdhb, Serpina3m, Sert1, Setd1a, Slc14a1, Slc16a1, Slc25a3, Slc4a1, Slc6a18, Slc7a7, Slc7a9, Slpi, Smad5, Smco4, Son, Sparc, Spc24, Spp1,
Src, Srd5a3, Srsf11, Srsf5, St3gal5, Stat2, Stk38, Stmn1, Stradb, Swi5, Syk, Syvn1, Tbca, Tbce, Tcof1, Thpol1, Tle5, Tmem256, Tmem50a, Tmpo, Tnc, Tnfsf12, Tnpo3, Top1, Tor1b,
Tpcn1, Tpm4, Tpsb2, Tpt1, Trak2, Trim28, Trir, Tusc3, Ubl4a, Ubqln1, Ubqln4, Unc119, Uso1, Usp3, Usp7, Xpo7, Ybx1, Ypel3, Ywhag, Zfp219, Zmat2
